# Scramle Shrna Dmso Sgc0946 GSE81149 3

Organism: Mus musculus
Source: Enrichr library RNAseq Automatic GEO Signatures Mouse
Set type: genes differentially expressed between conditions of a GEO RNA-seq study

Up-regulated or higher (250):
1600014C10Rik, Abcb10, Abcc4, Abitram, Abr, Acin1, Acp3, Actn1, Actr3, Adgrg1, Adgrg3, Aen, Afap1, Akap1, Ampd2, Angptl4, Ankrd63, Ap3d1, Ap5b1, Arf3, Arhgap4, Arhgap45, Arhgdib, Arpc4, Arrb2,
Arsb, Asap1, Atf5, Atp1a3, B4galt1, Baz1b, Bbx, BC035044, Bcl9l, Bpifc, Brd4, Brpf3, C3, Card9, Cbfa2t3, Cbl, Ccdc86, Ccdc88c, Cd300lb, Cd63, Ceacam1, Cebpe, Celsr3, Cherp, Chic2,
Cluh, Cnst, Crebbp, Csf3r, Ctse, Ctsg, Cyfip2, Dctn1, Ddx21, Ddx39b, Desi1, Dgat2, Dgkg, Dnajc5, Dnajc7, Eef2k, Eif1ad, Eif4g3, Elf4, Eme2, Ergic1, Fbrs, Fem1a, Fes, Fgd2,
Flna, Fmnl3, Frmd4a, Gabpb2, Gapt, Gas7, Gna15, Gpatch4, Gpx1, Gstm1, H2ax, Hexim1, Hgh1, Hipk1, Hipk2, Hmgn2, Hp, Hsd11b1, Igsf6, Il17ra, Il6ra, Impdh1, Ino80d, Ino80e, Ints3,
Itgam, Itpripl2, Kat2a, Kit, Klf13, Kmt2b, Kri1, Laptm5, Larp1, Lcn2, Lrrc59, Lsg1, Ly6a2, Lyst, Lyz2, Megf9, Micall1, Micall2, Mlec, Mpo, Ms4a3, mt-Cytb, Mtus1, Mybbp1a, Myl10,
Myo10, Myo19, Ncf1, Ncln, Ndor1, Nfam1, Nfat5, Nfic, Ngp, Noc4l, Nol6, Notch1, Nt5c2, Nudc, Nufip2, Nup214, Pacsin2, Pde2a, Pdxk, Per2, Pfn1, Pgd, Pglyrp1, Pik3ap1, Pip5k1c,
Plac8, Plcb2, Plcg2, Pmm2, Pnkp, Polr2a, Pom121, Prkcd, Prmt2ip, Prom1, Psme3, Pstpip1, Ptger1, Ptgs1, Ptpn7, Pum1, Rab7b, Raf1, Ramp1, Rapgef1, Rasgrp2, Rbm14, Rbm38, Rdx, Reep4,
Rgl2, Rgs19, Rhou, Rps6ka1, Rps6ka2, Rrp12, Runx3, Ryr1, Safb2, Serpine2, Sf3a2, Sfpq, Sh2d5, Sh3tc1, Ski, Slc25a12, Slc25a22, Slc29a3, Slc35a4, Slc36a1, Slc8b1, Slco3a1, Slx4, Specc1, Spi1,
Spn, Srcap, Srsf6, Sun2, Tacc3, Taf1c, Tatdn2, Tbrg4, Tcirg1, Tet3, Tex2, Tgfbr2, Tgfbrap1, Tifab, Tle3, Tm6sf1, Tmco4, Tmem154, Tmem165, Tmem248, Tnfrsf1b, Tpcn1, Traf3, Treml6, Trim39,
Trim65, Trio, Trmt61a, Tshz1, Tuba4a, Twf2, Ubash3a, Ubtf, Unc119, Upf1, Urb2, Usp32, Vav1, Vegfa, Vsir, Wdfy1, Xpo4, Ywhag, Zfp1009, Zfp142, Zfp512b, Zfp609, Zmiz1, Znfx1, Zyx

Down-regulated or lower (250):
Armcx1, Ints6l, Dgat1, Echdc1, Ift80, Lypd6, Scd2, Plod2, Fdps, Ccdc80, Plekhh2, Ccr2, Snapin, Hopx, Lpxn, Pmvk, Crim1, Il18rap, Bmp2k, Lss, Abhd17b, Txnip, Frzb, Adgre1, Crebrf,
Stc1, Lypd6b, Dhrs9, Fdft1, Pdia6, Egfl7, Vmp1, Rps7-ps3, Plxnc1, S100a10, Flnb, Cdkn2b, Ddx4, Selplg, Ufsp2, Klhl5, Nampt, Egr1, Frmd5, Pfkp, Cd200r1, Ero1a, Lgals9, Tmem156, Cab39l,
Gm5537, Asnsd1, Dennd4a, Ogt, Cystm1, Pank3, Adam8, Niban1, Akr1c18, Gstt2, Fzd4, Hibadh, Vamp4, Nop53, Osbpl9, Klhl24, Rps7, Nt5e, Arrdc4, Ak3, Plekha5, Ddit4, Acat2, Hmgcr, Akr1c13,
Paip2, Trmt11, Srsf5, Vopp1, Elavl2, Ccr1, Serpina3g, Clk1, Dnajc10, P2rx3, Plcb1, Cd53, Pgm2, Ivns1abp, Cyp51, Elk3, Prdx4, Hacl1, Clec10a, Spred1, Kif3c, Parp8, Slc2a3, Park7, Def8,
Pdlim5, St8sia4, Galnt6, Reps1, Dhrs1, Trf, Clec4e, Msmo1, Angpt1, Capg, F2r, Sesn1, Dio2, Crem, AI314180, Dmwd, Msi2, Iqcg, Pam, Primpol, Nsmaf, Galc, Zfp667, Bsg, Pi4k2b,
Csta2, Lama5, Sipa1l1, Adam17, Slc39a10, Cpne1, Gm15500, Acsl3, Gsn, Nt5dc2, Fxyd4, Fam169b, Mcpt8, Lpin1, Fbxl20, Tspan2, Scd1, Hbp1, Tpm4, Usp11, Rdh11, Gca, Gpr65, H2-K1, Prkar2b,
Pcmtd1, Fcgr3, Zfp945, Abcb4, Fkbp3, Serpinb1a, Itgb7, Flt3, Cdk17, Xdh, Stard4, Hmgcs1, Cyp11a1, Pnpla8, Prkd3, Top2b, Clec4d, Sncaip, Mnat1, Tspoap1, Itgb3, Acyp1, Ctla2a, Sec23a, Rhobtb3,
Pgk1, Gcnt4, Fam8a1, Spp1, Nfe2, Ctla2b, Trpv2, Ifitm1, Pink1, Pccb, Aff3, Ifngr1, Fam20a, Ccl9, Rnf13, Anxa2, Cnnm2, Cdkn2c, Syne2, Acadl, Appl2, Pcmtd2, Rps6, Klhdc2, Heg1,
Rpl22l1, Pdcd1, Glyat, Tulp3, Insig1, Cd48, Cldnd1, Lilrb4b, Wrn, Cisd1, Tiparp, Nbr1, Hbb-bt, Rpl3, Nudt7, Slitrk6, Pfkm, Serpine1, Sgcg, Vps13c, Csnk1g3, Gpr171, Fut8, Ttll4, Jmy,
Mindy2, Osgepl1, Ganc, Pbx3, Hk3, Rdh14, Man1a, Emilin2, Pik3cg, Homer1, Fam162a, P2ry10, Ngly1, Atp11b, Erbin, Hif1a, Tbc1d9b, Cfl2, Jmjd1c, Hdc, Kynu, Akr1c12, Lgals3, Mmp13, Tnfrsf9

Study: GSE81149
